Organism: Homo sapiens
Source: Harmonizome dataset LINCS L1000 CMAP Chemical Perturbation Consensus Signatures
Set type: small molecule perturbation
Association: gene-small molecule associations by differential expression of gene following small molecule perturbation
Measurement: gene expression by L1000 assay

Increased expression (235):
GLA, CA4, ZNF154, PNP, MARCHF3, PNRC1, SLC18A2, MOGAT2, RNF122, ZNF394, SERTAD3, ATP5PD, ELOB, CHST5, GCG, A2M, KCNMB4, GPRASP1, PHAF1, ACE2, BEX1, ZNF345, COX6A1, CSPG5, NR1H3,
PIK3R3, WDR45B, KCNA4, PSME3IP1, AKR1A1, RPS10, RSRC2, ASMT, MAGEL2, NEURL1, GNS, FKBP15, CTSA, PADI2, NDUFA1, OSER1, GIPC2, EIF3K, RPL27, SCAI, KIAA0513, PLEKHO2, ATP5MF, DAD1, ELAVL4,
MSRA, SSTR2, UBE2J1, COX6B1, COX5B, VPS33A, TIAM2, HIBCH, RPL39, SULT4A1, RNF185, UGT2A3, PSMD8, HBEGF, IQGAP2, SERF2, NIN, P2RY14, MEOX1, MTCH1, MED18, PRDM4, MT1F, ZNF189, CCL20,
CARD8, UQCRH, MT1G, COMMD9, HILPDA, BAG3, TEX10, UFD1, RNF130, LIN37, ZNF286A, ABHD17B, TMEM144, CCRL2, NDUFB4, CYTH4, DYRK3, SEPTIN6, GPRASP3, SYT1, ADAP2, TAAR2, FICD, THSD7A, TSPAN7,
ORC6, RASA4, HJURP, PITPNC1, GBA3, IGSF1, KIF1A, MOBP, HIF3A, CNGB1, SCGN, VEZT, ARL14, AQP8, S100B, AKIRIN1, LRRC19, GRAP, ATP5F1B, RND1, CDH12, CCL2, ADRM1, UQCR11, KCNK12,
PTPRR, EPM2A, CNOT2, CSRNP2, GNRHR, NAP1L3, TAC1, ZFP36L2, TRIM27, SLC44A1, MT4, THTPA, TUBA1B, ITFG1, MS4A12, RETN, DNAJC28, SRP14, ASTN1, SEC61G, ANKRD55, SFRP5, EDEM2, SPP1, TCL6,
BMP2K, SSR4, AMOT, IDI2-AS1, RPS21, PNLIPRP1, CNNM2, BBOX1, ADRA2A, LPAR4, NECAP1, POLR1F, SPRING1, ACP5, AJAP1, SLC30A3, ATP5ME, ZNF484, DUSP8, AFF2, HBP1, HAO2, FEM1C, ABCB1, KIAA1549L,
BSN, RUNDC3B, LEMD3, NDUFB8, MEF2A, RADX, SLC28A2, CNTN6, P2RX1, SLC25A3, GPC4, ZNF529, SLC12A3, PTPRS, SEC14L5, GDPD2, ICAM1, DNAJB4, ATP6V0A2, GHITM, KANSL1L, COPG1, GIGYF2, OAZ1, SLC1A4,
SSX7, TAC3, DENND2D, WDR33, KIAA0408, MAST2, SNX11, PSMA5, SNRPD2, NDUFS3, RPP14, LSR, CYP27B1, PRG2, MTUS2, MYEF2, ATF7IP2, TRPM3, SLC2A3, APOBEC1, UIMC1, EGR4, ZNF235, CYB5R2, SPINK1,
RHOB, SAP30BP, AIRE, TMEM140, NUDT9, CEACAM7, USP2, ERC2, PCDHA2, ALKBH1

Decreased expression (297):
GRIK4 MTNR1A ODF1 PPP4R1 FAT2 AQP6 OVOL2 FOXI1 HLCS FGR MAPRE3 FBXO22 HTR1B PMPCA ZNRF4 STARD7 CC2D1A SMARCA5 ALDH3A1 USP20 SPANXD THAP12 SIX1 HROB CR2
PPP1R26 CAPZA1 TSSK1B DCPS FMO3 FBXW2 MED4 PTGES TACR3 TRAK2 GPR173 ITPR2 VGLL3 ANP32E PEX6 BAZ2B MID2 SOCS7 ADARB1 MET PFKFB4 CPLANE1 ATP12A STATH NACC2
TTC9 SH2D4A ITGB2 LEPR SLCO1B3 INPPL1 TPM1 ERMP1 ARFIP1 POMZP3 NUP155 KRTAP1-3 C5 SERBP1 RRM1 IL13 TNNI3K HTR1D TFDP3 FCER2 CD1D HEATR6 ZNF606 MPZL2 ATMIN
S100A2 SUPT20H SMCO4 VAMP4 XPO1 SLC19A4P CD19 PABPC1 CFAP46 CACNA1B AP1M2 DPYD APOC3 SRR SCN10A SPAG6 LCN1 EPB41L2 PPP1R14B MYO3A CDC14B TSSK2 CATSPERG REC8 CHRNA4
ALPP FNDC8 SZT2 PDHA2 ZNF415 FRS3 CYP2E1 KPNA3 ARHGAP28 DPH2 RPA1 PTGER1 NXN GRAMD2B MTDH KCNC4 SERPINB13 BACE1 MUSK DLX4 CEP164 RGS14 KCNK15 UPK1B NCR1
CFH GRTP1 AFDN-DT F2 FOXA2 OXCT1 TRPC5 EXTL3 CYP2U1 HTR3B PBX3 OSBPL3 CHRM2 GRHL2 ARSJ RPL5 PDX1 PKD2 TECTA DRC11 HS3ST3B1 TRMT13 MGAT5 WFDC2 TP73
RHOBTB3 HGFAC GATA1 METAP1 CD302 CP ONECUT2 PPP1CB ANKMY1 TUBB6 UCN NAXD ANKEF1 MXRA7 PARP3 NELFB ZMYND10 RANBP17 MRC2 SCGB1A1 BCL7B PRB3 RABGGTA MTMR1 CPS1
OR1A2 ST7L PRDM5 TRPM2 TACR1 CPSF1 ZNF318 ACSBG2 PROP1 CENPB STX10 PTPRU LAMP3 U2SURP CCT6A TRPC1 TRIP6 LAPTM4B ANGPTL8 ADH7 CBLC ARAP1 PLEKHS1 ENTR1 LGALS14
ATP6V0A4 SCRT1 HSDL2 PRKCI DUOX1 INTS8 BPIFA1 AQP5 CFAP45 SCARA3 CST8 DPY19L4 UBOX5 SUGP2 SMAD6 CCNB1IP1 BICC1 MEN1 AKT1 KNG1 SLAMF1 CACNG5 NCOA2 PSORS1C1 WNT2B
SIM2 PAX7 HCP5 SMCHD1 SIPA1 BRD3 TASOR OBP2A PHF10 TSN GSDME TRIP10 NUCKS1 SKIC2 MUC16 MTHFR MRM2 SPO11 SNAI2 MS4A5 COL7A1 MTOR POU6F2 HAS2 KANK2
SLC25A15 WWC3 IL1R1 TMEM8B PTDSS1 TCEA1 RIBC2 DVL1 HS3ST3A1 CRYBB3 ARHGEF12 CHST2 LSM6 ITGB7 PARP1 API5 IFNA1 PLEKHF1 PANK2 RAD54B NBPF10 SMARCA4 SCEL PRAMEF12 EGFR
HSD17B3 PICALM LBR NUP43 TMPRSS6 SPAG8 PSD4 GDF5 OR2W1 RSAD1 CTF1 EFNA2 C8B PLXNB2 HCN2 DDX4 TM9SF4 OTC TNFSF11 STEAP3 CLOCK ADCY9

Gene set: BRD-K97805186
